Organism: Homo sapiens
Source: CM4AI KOLF21J CRISPRi Gene Perturbation Atlas, Harmonizome

Up-regulated genes (212):
AANAT, ABCA8, ACOT1, ACOT2, ACOX2, ADGRF5, ADGRL3, ALDH3B1, ANKRD1, APOBEC2, ARHGEF17, ART1, ATOH8, ATP1A4, B4GALNT2, BAHCC1, BLOC1S1, C10orf105, C3orf80, C6orf58, CABP4, CACNA1S, CATSPERE, CBFA2T3, CBLN3,
CCDC87, CD27, CD28, CD300LF, CDRT15L2, CEP95, CFAP276, CFAP96, CFAP99, CHD2, CLEC14A, CLEC3A, CLSPN, CNR2, CNTF, CSKMT, CTSF, CXCR4, CYP4A11, CYP7B1, DEAF1, DES, DKK2, DLEC1, DMRTC1,
DNAAF1, DNAJB13, DOK1, DPPA3, DQX1, DYNAP, EFCAB9, EIF4E1B, ELAVL4, ERAP2, EVI2A, FABP4, FIBIN, FMO2, FOXP3, FSHR, GADL1, GAGE10, GALNT9, GATA3, GBP6, GDF9, GFRA3, GH2, GIPC3,
GJC2, GLT6D1, GLUD2, GNRHR, GNS, GRM6, H4C4, HEPHL1, HHLA2, HNF1A, HPCAL1, HPR, HSPA1L, HTRA4, ICAM2, IL15RA, KIF21A, LANCL3, LGI1, LIN52, LIPH, LMNTD1, LOXL4, LPO, LRRN4CL,
LSM12, LTB4R2, MAP3K10, MAT2B, MIP, MNX1, MRC1, MRPL4, MRPL42, MS4A4A, MSH2, MUCL1, MUSK, MYZAP, NLRP1, NOBOX, NOTCH4, NXPH1, OCA2, OLFML1, OR2F1, OR52H1, OR56A1, OTOR, OTULINL,
P2RY8, PADI4, PAQR4, PARP8, PCDH8, PCDHAC2, PCDHB11, PCDHGA3, PCDHGA7, PCDHGC5, PGBD4, PIGZ, PIP, PLEK, PLEKHA3, PLET1, PLSCR4, PMCH, PNLIPRP1, POLR2A, PPP1R14A, PPP1R3G, PPTC7, PRAM1, PRDM10,
PRODH2, PSTPIP1, PTGDR2, PTK6, RAB44, RAD23B, RBM18, RGPD1, RIMBP2, RIPPLY2, SAP30BP, SCAMP5, SCN10A, SCN3B, SEMA3C, SERPINB7, SHOX, SHOX2, SLC12A3, SLC16A8, SLC22A14, SLC25A45, SLC36A3, SLFN12L, SLITRK6,
SMIM45, SNTN, SNX33, SPINK13, SPRR2A, SULT1C2, SYNPO, TAS2R13, TEKT2, TEX12, THRAP3, TLR8, TM4SF1, TMEM45B, TMEM82, TMIGD2, TMPRSS11F, TNFRSF6B, TNIP3, TPPP3, TRIM11, TRIM36, TRPC3, TSKS, TTLL8,
UMOD, VAV1, VSX2, VWA3A, WIPF2, XKR3, XKRX, XPNPEP2, ZBP1, ZNF207, ZNF358, ZNF503

Silenced gene: HOXB8
